Organism: Homo sapiens
Source: Enrichr library LINCS L1000 Chem Pert
Set type: genes differentially expressed after treatment with a drug or compound
Resource: https://clue.io/

Up-regulated or higher (45):
- SIK1 (salt inducible kinase 1)
- AHR (aryl hydrocarbon receptor)
- ID1 (inhibitor of DNA binding 1)
- RPS6KA5 (ribosomal protein S6 kinase A5)
- F2R (coagulation factor II thrombin receptor)
- FBN2 (fibrillin 2)
- NR4A2 (nuclear receptor subfamily 4 group A member 2)
- ABHD4 (abhydrolase domain containing 4, N-acyl phospholipase B)
- PECR (peroxisomal trans-2-enoyl-CoA reductase)
- CD9 (CD9 molecule)
- DNAJB6 (DnaJ heat shock protein family (Hsp40) member B6)
- PDCD4 (programmed cell death 4)
- CEACAM6 (CEA cell adhesion molecule 6)
- GSN (gelsolin)
- CYTH1 (cytohesin 1)
- TNFSF10 (TNF superfamily member 10)
- CDKN1A (cyclin dependent kinase inhibitor 1A)
- LXN (latexin)
- GALC (galactosylceramidase)
- DKK1 (dickkopf Wnt signaling pathway inhibitor 1)
- TCIM (transcriptional and immune response regulator)
- KRT7 (keratin 7)
- SOX4 (SRY-box transcription factor 4)
- BCL3 (BCL3 transcription coactivator)
- AMIGO2 (adhesion molecule with Ig like domain 2)
- YBX3 (Y-box binding protein 3)
- ADGRG6 (adhesion G protein-coupled receptor G6)
- HOXA5 (homeobox A5)
- PON3 (paraoxonase 3)
- CD55 (CD55 molecule (Cromer blood group))
- SPINT2 (serine peptidase inhibitor, Kunitz type 2)
- THBS1 (thrombospondin 1)
- TGFBR2 (transforming growth factor beta receptor 2)
- DLK1 (delta like non-canonical Notch ligand 1)
- POSTN (periostin)
- CPS1 (carbamoyl-phosphate synthase 1)
- ALCAM (activated leukocyte cell adhesion molecule)
- CYP1B1 (cytochrome P450 family 1 subfamily B member 1)
- PIP (prolactin induced protein)
- SFN (stratifin)
- BGN (biglycan)
- MARCKS (myristoylated alanine rich protein kinase C substrate)
- PERP (p53 apoptosis effector related to PMP22)
- GREM1 (gremlin 1, DAN family BMP antagonist)
- AQP3 (aquaporin 3 (Gill blood group))

Down-regulated or lower (56):
- EGLN3 (egl-9 family hypoxia inducible factor 3)
- LOX (lysyl oxidase)
- ASNS (asparagine synthetase (glutamine-hydrolyzing))
- IGFBP2 (insulin like growth factor binding protein 2)
- NIBAN1 (niban apoptosis regulator 1)
- PGM1 (phosphoglucomutase 1)
- HMGCS1 (3-hydroxy-3-methylglutaryl-CoA synthase 1)
- PGK1 (phosphoglycerate kinase 1)
- HK2 (hexokinase 2)
- DMTF1 (cyclin D binding myb like transcription factor 1)
- PIK3R1 (phosphoinositide-3-kinase regulatory subunit 1)
- FAM162A (family with sequence similarity 162 member A)
- G0S2 (G0/G1 switch 2)
- CADM1 (cell adhesion molecule 1)
- ALDOC (aldolase, fructose-bisphosphate C)
- HMOX1 (heme oxygenase 1)
- JUN (Jun proto-oncogene, AP-1 transcription factor subunit)
- INSIG1 (insulin induced gene 1)
- PEA15 (proliferation and apoptosis adaptor protein 15)
- LEF1 (lymphoid enhancer binding factor 1)
- SAP30 (Sin3A associated protein 30)
- LOC100505650
- P4HA1 (prolyl 4-hydroxylase subunit alpha 1)
- BNIP3 (BCL2 interacting protein 3)
- HILPDA (hypoxia inducible lipid droplet associated)
- LCN2 (lipocalin 2)
- DDIT4 (DNA damage inducible transcript 4)
- PKM (pyruvate kinase M1/2)
- JCHAIN (joining chain of multimeric IgA and IgM)
- SHC1 (SHC adaptor protein 1)
- GPI (glucose-6-phosphate isomerase)
- IL1R2 (interleukin 1 receptor type 2)
- CCND2 (cyclin D2)
- BCHE (butyrylcholinesterase)
- AK4 (adenylate kinase 4)
- NRCAM (neuronal cell adhesion molecule)
- CCDC86 (coiled-coil domain containing 86)
- ITM2A (integral membrane protein 2A)
- SLC2A3 (solute carrier family 2 member 3)
- ALOX5 (arachidonate 5-lipoxygenase)
- SMYD2 (SET and MYND domain containing 2)
- COXFA4L2 (cytochrome c oxidase hypoxia associated subunit FA4L2)
- EPHA3 (EPH receptor A3)
- NRN1 (neuritin 1)
- NDRG1 (N-myc downstream regulated 1)
- LPIN1 (lipin 1)
- PPL (periplakin)
- NRIP1 (nuclear receptor interacting protein 1)
- ADM (adrenomedullin)
- SPAG4 (sperm associated antigen 4)
- SCRG1 (stimulator of chondrogenesis 1)
- PAX8 (paired box 8)
- PDAP1 (PDGFA associated protein 1)
- C7 (complement C7)
- EDNRB (endothelin receptor type B)
- PDGFRA (platelet derived growth factor receptor alpha)

Gene set: LJP008 HA1E 24H-GSK-1059615-0.12
